BRD-K06956503_NCGC00187945-01_HT29_24.0_h_10.0_um
Homo sapiens, Harmonizome dataset LINCS L1000 CMAP Signatures of Differentially Expressed Genes for Small Molecules

Set type: small molecule perturbation
Association: gene-small molecule associations by differential expression of gene following small molecule perturbation
Measurement: gene expression by L1000 assay

Increased expression (43):
DDIT4, SFRP1, INSIG1, HMGCR, CD9, ME1, ASNS, MMP13, SFRP4, CDH11, ENPP1, POU4F1, TP63, MTCL1, FABP4, COL11A1, LDLR, TIPARP, NEAT1, DHCR7, 1060P11.3, PVALB, MSMO1, EBP, SGCE,
AKR1C2, ALDOC, NSDHL, PSPH, IDI1, GATA3, SQLE, CD24, KRT19, IGHD, RUNX1T1, CYP1B1, HMGCS1, PEG10, CYP51A1, CDKN1A, KRT15, AKR1C1

Decreased expression (20):
- PBX3 (PBX homeobox 3)
- CA2 (carbonic anhydrase 2)
- CEP70 (centrosomal protein 70)
- COL18A1 (collagen type XVIII alpha 1 chain)
- PLA2G2A (phospholipase A2 group IIA)
- TGM2 (transglutaminase 2)
- GPX3 (glutathione peroxidase 3)
- BST2 (bone marrow stromal cell antigen 2)
- TMSB15A (thymosin beta 15A)
- SLC4A4 (solute carrier family 4 member 4)
- ARHGEF3 (Rho guanine nucleotide exchange factor 3)
- PRKACB (protein kinase cAMP-activated catalytic subunit beta)
- PODXL (podocalyxin like)
- SNX10 (sorting nexin 10)
- COL6A2 (collagen type VI alpha 2 chain)
- ID2 (inhibitor of DNA binding 2)
- SAMSN1 (SAM domain, SH3 domain and nuclear localization signals 1)
- GRB14 (growth factor receptor bound protein 14)
- MLPH (melanophilin)
- CRIP2 (cysteine rich protein 2)
